Set: BRD-A26002865_V4877_A375_6.0_h_10.0_um
Species: Homo sapiens
Database: Harmonizome dataset LINCS L1000 CMAP Signatures of Differentially Expressed Genes for Small Molecules
Set type: small molecule perturbation
Association: gene-small molecule associations by differential expression of gene following small molecule perturbation
Measurement: gene expression by L1000 assay

Increased expression (82):
- 1060P11.3
- AREG (amphiregulin)
- ATF3 (activating transcription factor 3)
- BLNK (B cell linker)
- BTG2 (BTG anti-proliferation factor 2)
- CCL2 (C-C motif chemokine ligand 2)
- CCN1 (cellular communication network factor 1)
- CD24 (CD24 molecule)
- CLDN3 (claudin 3)
- CMAHP (cytidine monophospho-N-acetylneuraminic acid hydroxylase, pseudogene)
- COL10A1 (collagen type X alpha 1 chain)
- DHRS2 (dehydrogenase/reductase 2)
- DNMBP (dynamin binding protein)
- DUSP1 (dual specificity phosphatase 1)
- DUSP5 (dual specificity phosphatase 5)
- EGR1 (early growth response 1)
- EGR2 (early growth response 2)
- EGR3 (early growth response 3)
- EREG (epiregulin)
- FMO2 (flavin containing dimethylaniline monoxygenase 2)
- FOLR1 (folate receptor alpha)
- FOS (Fos proto-oncogene, AP-1 transcription factor subunit)
- FOSB (FosB proto-oncogene, AP-1 transcription factor subunit)
- GADD45B (growth arrest and DNA damage inducible beta)
- GAGE3
- GEM (GTP binding protein overexpressed in skeletal muscle)
- GPX3 (glutathione peroxidase 3)
- GSTM3 (glutathione S-transferase mu 3)
- H1-2 (H1.2 linker histone, cluster member)
- H2AC8 (H2A clustered histone 8)
- H2BC12L (H2B clustered histone 12 like)
- H2BC4 (H2B clustered histone 4)
- H2BC5 (H2B clustered histone 5)
- H2BC6 (H2B clustered histone 6)
- H2BC7 (H2B clustered histone 7)
- H2BC8 (H2B clustered histone 8)
- H2BC9 (H2B clustered histone 9)
- H4C8 (H4 clustered histone 8)
- HES1 (hes family bHLH transcription factor 1)
- IER2 (immediate early response 2)
- IER3 (immediate early response 3)
- IL1RN (interleukin 1 receptor antagonist)
- JUN (Jun proto-oncogene, AP-1 transcription factor subunit)
- JUNB (JunB proto-oncogene, AP-1 transcription factor subunit)
- KDM5B (lysine demethylase 5B)
- KLF6 (KLF transcription factor 6)
- KMO (kynurenine 3-monooxygenase)
- KRT7 (keratin 7)
- LIPG (lipase G, endothelial type)
- LOC100272216
- LTF (lactotransferrin)
- MAGEA3 (MAGE family member A3)
- MAGEA6 (MAGE family member A6)
- MGP (matrix Gla protein)
- NFKBIA (NFKB inhibitor alpha)
- NR4A1 (nuclear receptor subfamily 4 group A member 1)
- NR4A2 (nuclear receptor subfamily 4 group A member 2)
- NR4A3 (nuclear receptor subfamily 4 group A member 3)
- ODC1 (ornithine decarboxylase 1)
- PEG3 (paternally expressed 3)
- PER1 (period circadian regulator 1)
- PER2 (period circadian regulator 2)
- PTGS2 (prostaglandin-endoperoxide synthase 2)
- RAB11FIP1 (RAB11 family interacting protein 1)
- RAB25 (RAB25, member RAS oncogene family)
- RELB (RELB proto-oncogene, NF-kB subunit)
- RNMT (RNA guanine-7 methyltransferase)
- SCYL3 (SCY1 like pseudokinase 3)
- SFRP4 (secreted frizzled related protein 4)
- SLC16A6 (solute carrier family 16 member 6)
- SLC19A2 (solute carrier family 19 member 2)
- SLPI (secretory leukocyte peptidase inhibitor)
- STX1A (syntaxin 1A)
- TEX10 (testis expressed 10)
- TFAP2B (transcription factor AP-2 beta)
- TIPARP (TCDD inducible poly(ADP-ribose) polymerase)
- TNFAIP3 (TNF alpha induced protein 3)
- TRA2B (transformer 2 beta homolog)
- TXNIP (thioredoxin interacting protein)
- VTCN1 (V-set domain containing T cell activation inhibitor 1)
- ZBTB20 (zinc finger and BTB domain containing 20)
- ZFP36 (ZFP36 zinc finger CCCH-type)

Decreased expression (70):
MME ASNS SPARC TUBB PARP1 KIF20A AARS1 MRPS2 NME4 CCNE2 CD74 TUBB4B PEG10 TGFBI CLC AKR1C3 FN1 CD93 YWHAH EPB41L3 SLC7A11 HSPA1A MARCKS NID1 CRABP2
A2M NETO2 IMPA2 HPGD DAG1 WSB2 ANPEP CCNF NES LGALS1 TMEM97 TNS3 HIRA TUBB2A PSAT1 GAS2L1 HNRNPAB CKAP4 TUBB3 TRAPPC3 B3GNT1 PXMP2 NT5DC2 SCD TOP2A
SLC16A1 SLC7A1 ENDOD1 CA2 TUBB6 LAMP3 CERK COL4A1 BASP1 LMNB1 NR2F6 ENO2 FABP5 GSTP1 CANT1 SLC6A8 DNM1L LPCAT4 HLA-DRA SFN
